Organism: Homo sapiens
Source: Enrichr library LINCS L1000 Chem Pert
Set type: genes differentially expressed after treatment with a drug or compound
Resource: https://clue.io/

Up-regulated or higher (58):
- TBPL1 (TATA-box binding protein like 1)
- TCF20 (transcription factor 20)
- CENPC (centromere protein C)
- CEP104 (centrosomal protein 104)
- HTR3A (5-hydroxytryptamine receptor 3A)
- APOBEC3A (apolipoprotein B mRNA editing enzyme catalytic subunit 3A)
- EML3 (EMAP like 3)
- CTNNAL1 (catenin alpha like 1)
- DDX19A (DEAD-box helicase 19A)
- EDEM1 (ER degradation enhancing alpha-mannosidase like protein 1)
- KARS1 (lysyl-tRNA synthetase 1)
- RB1 (RB transcriptional corepressor 1)
- AP2S1 (adaptor related protein complex 2 subunit sigma 1)
- ASPN (asporin)
- APEH (acylaminoacyl-peptide hydrolase)
- OSBPL7 (oxysterol binding protein like 7)
- GATA2 (GATA binding protein 2)
- PTBP2 (polypyrimidine tract binding protein 2)
- DNTTIP2 (deoxynucleotidyltransferase terminal interacting protein 2)
- ITGA6 (integrin subunit alpha 6)
- XK (X-linked Kx blood group antigen, Kell and VPS13A binding protein)
- ASB4 (ankyrin repeat and SOCS box containing 4)
- ART3 (ADP-ribosyltransferase 3 (inactive))
- FAM234B (family with sequence similarity 234 member B)
- ZNF821 (zinc finger protein 821)
- GCLC (glutamate-cysteine ligase catalytic subunit)
- DMWD (DM1 locus, WD repeat containing)
- ATN1 (atrophin 1)
- ERG (ETS transcription factor ERG)
- KCNH6 (potassium voltage-gated channel subfamily H member 6)
- ZXDB (zinc finger X-linked duplicated B)
- ELF5 (E74 like ETS transcription factor 5)
- PARP2 (poly(ADP-ribose) polymerase 2)
- AOX1 (aldehyde oxidase 1)
- EPS8 (EGFR pathway substrate 8, signaling adaptor)
- AURKA (aurora kinase A)
- NOL3 (nucleolar protein 3)
- BABAM2 (BRISC and BRCA1 A complex member 2)
- EPOR (erythropoietin receptor)
- HLF (HLF transcription factor, PAR bZIP family member)
- PGAM1 (phosphoglycerate mutase 1)
- ITGA4 (integrin subunit alpha 4)
- EIF4B (eukaryotic translation initiation factor 4B)
- ATG12 (autophagy related 12)
- BLM (BLM RecQ like helicase)
- GMNN (geminin DNA replication inhibitor)
- IFT122 (intraflagellar transport 122)
- RPS6KB1 (ribosomal protein S6 kinase B1)
- MELK (maternal embryonic leucine zipper kinase)
- ARIH1 (ariadne RBR E3 ubiquitin protein ligase 1)
- CASP6 (caspase 6)
- CA14 (carbonic anhydrase 14)
- ATP9A (ATPase phospholipid transporting 9A)
- CAPRIN1 (cell cycle associated protein 1)
- ZNF83 (zinc finger protein 83)
- PSMA7 (proteasome 20S subunit alpha 7)
- INO80B (INO80 complex subunit B)
- PPP2R5D (protein phosphatase 2 regulatory subunit B'delta)

Down-regulated or lower (39):
- DNASE2 (deoxyribonuclease 2, lysosomal)
- DSP (desmoplakin)
- ADARB1 (adenosine deaminase RNA specific B1)
- PTPN22 (protein tyrosine phosphatase non-receptor type 22)
- HMOX1 (heme oxygenase 1)
- SLC19A4P (solute carrier family 19 member 4, pseudogene)
- BAHCC1 (BAH domain and coiled-coil containing 1)
- EYA2 (EYA transcriptional coactivator and phosphatase 2)
- C6orf62 (chromosome 6 open reading frame 62)
- POLR2K (RNA polymerase II, I and III subunit K)
- NRP1 (neuropilin 1)
- XPO7 (exportin 7)
- CPNE6 (copine 6)
- ELK4 (ETS transcription factor ELK4)
- APC2 (APC regulator of Wnt signaling pathway 2)
- ABHD2 (abhydrolase domain containing 2, acylglycerol lipase)
- H2AC11 (H2A clustered histone 11)
- ABCF3 (ATP binding cassette subfamily F member 3)
- MYDGF (myeloid derived growth factor)
- BFSP1 (beaded filament structural protein 1)
- DCAF6 (DDB1 and CUL4 associated factor 6)
- DEXI (Dexi homolog)
- NR4A3 (nuclear receptor subfamily 4 group A member 3)
- RRN3 (RNA polymerase I transcription factor RRN3)
- CASC3 (CASC3 exon junction complex subunit)
- SLITRK2 (SLIT and NTRK like family member 2)
- AP1M2 (adaptor related protein complex 1 subunit mu 2)
- GNG13 (G protein subunit gamma 13)
- FRZB (frizzled related protein)
- CYCS (cytochrome c, somatic)
- CCNC (cyclin C)
- MROH9 (maestro heat like repeat family member 9)
- CMAS (cytidine monophosphate N-acetylneuraminic acid synthetase)
- TIMELESS (timeless circadian regulator)
- DR1 (down-regulator of transcription 1)
- ARHGAP28 (Rho GTPase activating protein 28)
- PDE4DIP (phosphodiesterase 4D interacting protein)
- CEP135 (centrosomal protein 135)
- RRP1B (ribosomal RNA processing 1B)

Gene set: CPC019 MCF7 6H-BRD-K83509924-10.0
